Organism: Homo sapiens
Source: Enrichr library LINCS L1000 Chem Pert Consensus Sigs
Set type: genes differentially expressed after treatment with a drug or compound
Resource: https://maayanlab.cloud/sigcom-lincs/#/Download

Up-regulated or higher (246):
AADAC, ABHD17A, ABHD2, ACAA2, ACTG2, ADAMDEC1, ADH1B, AGR2, AGT, AGTR1, AHNAK2, AKR1B10, AKR1C1, AKR1C2, AKR1C3, AKR7A2, ALAS2, ALDH1B1, ALDH3A1, ALDOB, ASCL1, AZIN1, BACH2, BANK1, BCHE,
BID, BPI, C1R, C1S, CALML4, CAMK2N1, CAP2, CBLB, CCDC86, CCL2, CCL4, CCN2, CCNB1, CCNB2, CD14, CD59, CDC20, CDC42EP3, CDH1, CDK14, CDK5, CEACAM1, CEACAM5, CERK, CES2,
CHGB, CKB, CNN3, COL3A1, COL5A1, COL6A2, COL6A3, CRIP2, CRYAB, CST1, CST4, CXCL13, CYB561, CYP3A4, CYP3A5, CYP4F3, DCN, DEFA4, DEFA5, DEFA6, DES, DFFB, DIO2, DIP2C, DKK1,
DNAAF1, EGR3, EIF2S3, EIF5, ENC1, EPHB2, F3, FABP1, FBLN1, FHL2, FKBP11, FLNC, FOXA2, FXYD3, FXYD6, G3BP1, GALNT1, GAS2L1, GCLM, GEM, GHR, GJA1, GMDS, GPD1L, GPM6B,
GSTA1, HEBP1, HGD, HP, HPGD, IFI27, IGFBP4, IGFBP5, IL6, IRF8, ISG15, ITGB4, KDELR3, KRT15, KRT17, KRT19, KRT20, KRT23, KRT6A, LAPTM5, LBH, LIF, LMCD1, LRIG1, LTF,
LUM, MAF, MAFB, MAGEA3, MAGEA6, MAN1C1, MARCKS, METRN, MISP, MLPH, MME, MMP11, MMP9, MT1F, MT1G, MT1M, MT1X, MTTP, MUC16, MUC5B, MX1, MX2, NAT1, NEDD9, NFAT5,
NFATC3, NFKB2, NNMT, NNT, NPY, NR3C1, NSMF, OLFM4, PAX5, PCK1, PCSK1, PDE4D, PDLIM3, PDLIM5, PENK, PFN2, PID1, PKIG, PLA2G2A, PLEKHF2, PLP2, PLXNA1, PNMA2, PRDX2, PRF1,
PRG2, PRR7, PTX3, RANBP1, RARRES2, RBM34, RCAN1, REG3A, RND3, RUVBL1, S100A14, S100A2, S100P, SCG3, SCO2, SCUBE2, SECTM1, SELENBP1, SEMA3B, SERPINA1, SERPINA3, SERPINB5, SERPINF1, SFN, SGCB,
SHISAL1, SIX2, SLC12A7, SLC1A1, SLC22A4, SLC4A1, SMAD7, SMARCD3, SNAI2, SOSTDC1, SOX9, SPON1, SPP1, SPR, SRD5A1, ST6GALNAC2, STXBP2, SYNM, TATDN2, TCL1A, TCN1, TFF3, TGFBR2, TGFBR3, TGM2,
THBS1, TIMP2, TMEM132A, TMEM158, TMT1A, TNC, TP53I3, TPPP3, TRIB2, TRIM29, TSPAN1, TSPAN13, TTC38, TUBB2A, TXNDC9, UBQLN2, UGCG, VEZF1, VPREB3, WASHC4, YIF1A

Down-regulated or lower (244):
ABHD10, ACAD8, ACSM3, ACVR1B, ADAMTS1, ADD3, ADGRF5, AFF1, AKAP12, ALDH2, AMOTL2, ANK3, ANKRD28, ANO1, ANXA1, AP2A2, APLP2, APMAP, APOLD1, AREG, ARHGAP29, ATF3, ATG3, ATP8A1, ATP8A2,
AUH, BEX4, BHLHE41, BLNK, BSPRY, BTBD3, BTG3, C2CD2, CALCOCO2, CASK, CBS, CD1B, CD1E, CD200, CD320, CD55, CDC25B, CDK5RAP3, CDKN1A, CEP57, CGA, CISH, CITED2, CLNS1A, CNOT4,
COBLL1, COL4A3, COMP, COQ8A, CREB5, CRK, CSGALNACT1, CTBP2, CTNND1, CTSO, CTSS, DAPK1, DCSTAMP, DDIT4, DDX21, DFFA, DHRS2, DMXL2, DOCK1, DOCK9, DTX4, ECPAS, EGR1, EIF3A, ELK3,
EPB41L2, EPS8, ERLIN1, ERMP1, FAM117A, FLRT3, FLT1, FNBP1, FOSB, GAB2, GALNT6, GALNT7, GAS7, GIMAP6, GLDC, GLS, GNAQ, GNG11, GOLGA8A, GOLGA8H, GOLM1, GPRC5B, GRAMD1C, GSTP1, GTF2E1,
GTPBP8, GUCY1A1, HEATR1, HERPUD1, HMG20B, HMOX1, HOXB6, HOXD1, IARS2, IGFBP6, IGSF3, INPP5F, INSIG1, INSR, IRX5, ISYNA1, ITGA4, ITPR1, JADE3, JAM3, KAZN, KCNJ16, KDR, KLF11, KLF4,
KLF6, KLHDC2, LAMP3, LDOC1, LGMN, LIMCH1, LPAR6, LY75, LYST, MAOA, MAP3K5, MAP7, MAPKAPK5, MCTP1, MECOM, MET, MGLL, MID1IP1, MKRN1, MTUS1, MXI1, MYO6, NANOG, NCK1, NEFH,
NET1, NFKBIA, NID2, NKX2-1, NOTCH3, ORAI3, OXR1, PAIP2B, PAK1, PAN2, PBX3, PDCD4, PEG3, PER1, PFKP, PHF20, PLS3, PLXNC1, POLR2I, PPFIBP2, PROM1, PRRG1, PRSS8, PSAP, PTGS2,
PTP4A2, PTPN13, PVALB, RAB11FIP1, RAB13, RAP1GAP2, RAPGEF5, RASA4, RBM47, RBPMS, RCBTB2, RNF139, RPS6KA2, RTN3, RUFY3, S100PBP, SC5D, SDC4, SEL1L3, SERINC5, SGK1, SHTN1, SINHCAF, SIRT3, SLC16A4,
SLC1A4, SLC25A36, SLC35A5, SLC35F2, SLC4A8, SMAD1, SMCO4, SNCA, SORBS3, SPINK2, SPINT2, SQLE, SSPN, ST3GAL5, STXBP1, SYT1, TARP, TBCD, TFDP2, TFPI2, THBS2, TIAM1, TIPARP, TMEM131L, TMEM255A,
TNFSF4, TNIP1, TOMM34, TP53, TPD52, TPD52L1, TRIB3, TSPAN5, TXLNA, UCHL1, URI1, VAT1, VIM, VTCN1, VWF, WASHC5, ZBTB18, ZNF165, ZNF430

Gene list: Carbadox
